Organism: Homo sapiens
Source: CM4AI KOLF21J CRISPRi Gene Perturbation Atlas, Harmonizome

Up-regulated genes (220):
ITGA4, C22orf23, EBLN1, CFAP157, PRR4, FIGLA, FN3K, PLCXD3, ATP7B, ZNF660, NUTM2D, PSORS1C2, ODAPH, SLPI, MSX1, C8orf74, PNPLA4, PRLHR, CCDC154, C16orf54, RSPH1, NHLRC4, OIT3, CHRD, GCM1,
ADAM2, GSS, RNASEL, HTR1B, GSG1, OR2L2, VPS13A, BCL7C, PAX9, TRAF3IP3, TEX19, C3orf22, HBA1, MSANTD4, PITX1, SACK1C, POF1B, KRT15, VCAM1, SAA2, TRIM7, RAVER2, MS4A6E, TBC1D26, IGFBP1,
MR1, PLN, TOX4, TMPRSS11D, EXOC3L4, HOPX, CHRM4, TAS2R50, NT5DC4, C9orf152, RBP4, APOC4, CFP, TTYH2, CEBPE, OSGEP, MS4A15, POP5, CXCL2, CPB1, CATSPERZ, IGF2, KRTAP8-1, AGXT2, SRGAP2B,
GABRG2, PLA1A, RAD51AP2, OSGIN1, MORC2, ACY3, C22orf31, AGXT, LRRC14, TSC22D4, ATOH1, PLA2G4E, CYP2A6, METRNL, EXTL3, FAM220A, HBZ, S100B, EN1, PXDC1, PGA3, SLC45A2, CD86, SMOC2, TAL2,
LY86, NAPSA, CDH8, TAS2R5, AGT, SPDYE2B, CFAP45, TNFRSF9, PRR16, VMO1, NEURL3, CLDN34, PCDHGB3, CALHM5, FAM110A, CYP2W1, TMEM212, CTAGE15, WAS, SOX21, ELF1, ERVV-1, GARIN6, RBM4, CALML3,
ITK, FAM9C, TUBB8, TPSD1, HCRTR2, DYNLRB2, RIN1, PCDHGC4, PHGR1, MOV10L1, EDAR, ZMYM6, ZPLD1, FGD2, TSSK4, IL9R, HIGD1A, RSPO3, PKD2L1, C6orf52, TAMM41, SIGLEC5, LRFN4, SLC26A11, AMER2,
THAP7, CDCP2, SHISA8, SELPLG, SMIM35, CTXN2, NENF, CMPK2, CHTF8, POU4F3, SLC22A16, SLC6A19, C8orf89, GSKIP, PMP2, PTH1R, CCDC47, UTS2R, PATL1, HCFC2, FAM89A, RDH8, RGS11, OR52N4, PRSS41,
CRTAM, SLC34A3, SLC52A1, KLK2, CES5A, DNASE1L2, PLA2G2A, KCNT1, KNG1, SUV39H2, TYR, DOK7, PCDHGA12, PSG6, SLC37A1, MRLN, VCX3B, OR51B5, PSD2, CDSN, PLVAP, PLAAT2, MRPL49, ZNF689, PCDH12,
PPY, LOC107986837, OR4D2, GBP4, GOLGA7B, TUBA3D, LAMB3, ITIH2, NUP62, TPTE, TIAM2, CCL24, ATP4B, KRT81, UGT2B4, PRF1, RNF216, CPED1, ABHD17B, STH

Silenced gene: HES6
